Organism: Homo sapiens
Source: Harmonizome dataset Tahoe Therapeutics Tahoe 100M Perturbation Atlas
Set type: drug perturbation
Association: gene-drug perturbation associations by differential expression of gene following drug perturbation
Measurement: gene expression by RNA-seq

Increased expression (100):
CD44 MAP4K4 AKAP12 SERPINE1 FN1 MYH9 PDE3A ASPH MYO10 VCL ITGB1 ITGA2 DCBLD2 TIMP1 LOX SPTBN1 FLNA GLIS3 LAMC1 SPRED2 SPARC EMP1 EEF2 ZSWIM6 PLOD2
KPNA4 PPFIBP1 HSP90AA1 SRRM2 HIVEP2 PALM2AKAP2 ARHGAP31 COL6A3 HSPA8 WNT2B NPM1 ITGA5 WWTR1 SLIT2 SLC4A7 ITGA11 GFPT2 GAPDH HMGA2 UBC HSP90AB1 EGR1 MSN RALY MAP1B
TOP1 NR3C1 MACF1 HBEGF DSPP BRD2 TLN1 PTPN12 TPM3 NFAT5 INTS6 PPP1R15A EXT1 RPS12 TRIP12 PHC2 ANO6 SET SDCCAG8 CALM2 LHFPL2 EIF5 AMOTL1 STC1 ATP2B4
RNF152 IGF2 ACTR3 RAB31 APLP2 IGFBP7 CAPRIN2 BAZ1A MTAP SLC38A2 CLIP2 HNRNPA1 TXNIP RASSF8 EGFR TUT7 FERMT2 EPB41L2 TFPI ERBIN HOMER1 KMT2E C1D NOTCH2 CUL3

Decreased expression (100):
- HSPA5 (heat shock protein family A (Hsp70) member 5)
- VIM (vimentin)
- PRKG1 (protein kinase cGMP-dependent 1)
- PAPPA (pappalysin 1)
- MMP1 (matrix metallopeptidase 1)
- ADAMTS6 (ADAM metallopeptidase with thrombospondin type 1 motif 6)
- HSP90B1 (heat shock protein 90 beta family member 1)
- COL1A1 (collagen type I alpha 1 chain)
- P4HB (prolyl 4-hydroxylase subunit beta)
- GBE1 (1,4-alpha-glucan branching enzyme 1)
- MMAB (metabolism of cobalamin associated B)
- NDRG1 (N-myc downstream regulated 1)
- TRIO (trio Rho guanine nucleotide exchange factor)
- TMSB10 (thymosin beta 10)
- ERO1A (endoplasmic reticulum oxidoreductase 1 alpha)
- HLA-B (major histocompatibility complex, class I, B)
- OXR1 (oxidation resistance 1)
- TMEM165 (transmembrane protein 165)
- CDH13 (cadherin 13)
- MMP12 (matrix metallopeptidase 12)
- GREM1 (gremlin 1, DAN family BMP antagonist)
- COL6A2 (collagen type VI alpha 2 chain)
- ABCA1 (ATP binding cassette subfamily A member 1)
- B2M (beta-2-microglobulin)
- REV3L (REV3 like, DNA directed polymerase zeta catalytic subunit)
- AHNAK (AHNAK nucleoprotein)
- KCNMA1 (potassium calcium-activated channel subfamily M alpha 1)
- SIPA1L3 (signal induced proliferation associated 1 like 3)
- UACA (uveal autoantigen with coiled-coil domains and ankyrin repeats)
- GOLGA4 (golgin A4)
- ASAP1 (ArfGAP with SH3 domain, ankyrin repeat and PH domain 1)
- ROBO2 (roundabout guidance receptor 2)
- HERC4 (HECT and RLD domain containing E3 ubiquitin protein ligase 4)
- SGIP1 (SH3GL interacting endocytic adaptor 1)
- CXCL8 (C-X-C motif chemokine ligand 8)
- LMAN1 (lectin, mannose binding 1)
- COL6A1 (collagen type VI alpha 1 chain)
- FNDC3B (fibronectin type III domain containing 3B)
- TTC3 (tetratricopeptide repeat domain 3)
- RPLP1 (ribosomal protein lateral stalk subunit P1)
- PITPNC1 (phosphatidylinositol transfer protein cytoplasmic 1)
- RPL35A (ribosomal protein L35a)
- ZCCHC7 (zinc finger CCHC-type containing 7)
- FAM13A (family with sequence similarity 13 member A)
- FTL (ferritin light chain)
- SLC8A1 (solute carrier family 8 member A1)
- WSB1 (WD repeat and SOCS box containing 1)
- LDHA (lactate dehydrogenase A)
- ADAMTS12 (ADAM metallopeptidase with thrombospondin type 1 motif 12)
- COL5A2 (collagen type V alpha 2 chain)
- ADAMTS16 (ADAM metallopeptidase with thrombospondin type 1 motif 16)
- NCKAP5 (NCK associated protein 5)
- ATP13A3 (ATPase 13A3)
- RBPJ (recombination signal binding protein for immunoglobulin kappa J region)
- NBEAL1 (neurobeachin like 1)
- RAB1A (RAB1A, member RAS oncogene family)
- PRRX1 (paired related homeobox 1)
- FRMPD4 (FERM and PDZ domain containing 4)
- MARCKS (myristoylated alanine rich protein kinase C substrate)
- TIMP2 (TIMP metallopeptidase inhibitor 2)
- S100A6 (S100 calcium binding protein A6)
- TGFBI (transforming growth factor beta induced)
- ASCC3 (activating signal cointegrator 1 complex subunit 3)
- AFF3 (ALF transcription elongation factor 3)
- TPM4 (tropomyosin 4)
- MEIS1 (Meis homeobox 1)
- ITPR1 (inositol 1,4,5-trisphosphate receptor type 1)
- P4HA1 (prolyl 4-hydroxylase subunit alpha 1)
- NAMPT (nicotinamide phosphoribosyltransferase)
- CEMIP (cell migration inducing hyaluronidase 1)
- HDLBP (high density lipoprotein binding protein)
- JARID2 (jumonji and AT-rich interaction domain containing 2)
- ADAM9 (ADAM metallopeptidase domain 9)
- RPL34 (ribosomal protein L34)
- NREP (neuronal regeneration related protein)
- NPTX1 (neuronal pentraxin 1)
- RBMS3 (RNA binding motif single stranded interacting protein 3)
- FOXP1 (forkhead box P1)
- KIAA1549L (KIAA1549 like)
- ELL2 (elongation factor for RNA polymerase II 2)
- HELZ (helicase with zinc finger)
- LGALS1 (galectin 1)
- PABPC1 (poly(A) binding protein cytoplasmic 1)
- PDIA3 (protein disulfide isomerase family A member 3)
- COL5A1 (collagen type V alpha 1 chain)
- NAV2 (neuron navigator 2)
- LCORL (ligand dependent nuclear receptor corepressor like)
- RND3 (Rho family GTPase 3)
- SASH1 (SAM and SH3 domain containing 1)
- CDC27 (cell division cycle 27)
- P4HA2 (prolyl 4-hydroxylase subunit alpha 2)
- ZBTB38 (zinc finger and BTB domain containing 38)
- PGK1 (phosphoglycerate kinase 1)
- DDR2 (discoidin domain receptor tyrosine kinase 2)
- SORBS2 (sorbin and SH3 domain containing 2)
- DLC1 (DLC1 Rho GTPase activating protein)
- AP3B1 (adaptor related protein complex 3 subunit beta 1)
- SEC24D (SEC24 homolog D, COPII component)
- NGLY1 (N-glycanase 1)
- PTPRG (protein tyrosine phosphatase receptor type G)

Set: Pyridoxine (hydrochloride)_hTERT-HPNE
Pyridoxine (hydrochloride) perturbation in hTERT-HPNE cell line (Tahoe Therapeutics)
